Organism: Homo sapiens
Source: Enrichr library LINCS L1000 Chem Pert
Set type: genes differentially expressed after treatment with a drug or compound
Resource: https://clue.io/

Up-regulated or higher (78):
- ACTC1 (actin alpha cardiac muscle 1)
- ALCAM (activated leukocyte cell adhesion molecule)
- ALDH18A1 (aldehyde dehydrogenase 18 family member A1)
- ANXA5 (annexin A5)
- ANXA6 (annexin A6)
- ATP6V0E1 (ATPase H+ transporting V0 subunit e1)
- ATP6V1A (ATPase H+ transporting V1 subunit A)
- BCAT1 (branched chain amino acid transaminase 1)
- BEX1 (brain expressed X-linked 1)
- BEX3 (brain expressed X-linked 3)
- CD44 (CD44 molecule (IN blood group))
- CDH2 (cadherin 2)
- CEACAM1 (CEA cell adhesion molecule 1)
- CFH (complement factor H)
- CHGB (chromogranin B)
- CLDN10 (claudin 10)
- COTL1 (coactosin like F-actin binding protein 1)
- CRYAB (crystallin alpha B)
- CXCL5 (C-X-C motif chemokine ligand 5)
- DEPTOR (DEP domain containing MTOR interacting protein)
- DLK1 (delta like non-canonical Notch ligand 1)
- DNAJC12 (DnaJ heat shock protein family (Hsp40) member C12)
- ECHDC2 (enoyl-CoA hydratase domain containing 2)
- EEF1A2 (eukaryotic translation elongation factor 1 alpha 2)
- EIF2S3 (eukaryotic translation initiation factor 2 subunit gamma)
- FABP4 (fatty acid binding protein 4)
- GPC3 (glypican 3)
- GSN (gelsolin)
- GSTM3 (glutathione S-transferase mu 3)
- HOXC6 (homeobox C6)
- HSD17B4 (hydroxysteroid 17-beta dehydrogenase 4)
- HTATIP2 (HIV-1 Tat interactive protein 2)
- IFI6 (interferon alpha inducible protein 6)
- KRT17 (keratin 17)
- LAMC1 (laminin subunit gamma 1)
- LDOC1 (LDOC1 regulator of NFKB signaling)
- LEPR (leptin receptor)
- LIMA1 (LIM domain and actin binding 1)
- LIMS1 (LIM zinc finger domain containing 1)
- MAGED2 (MAGE family member D2)
- MEF2C (myocyte enhancer factor 2C)
- MET (MET proto-oncogene, receptor tyrosine kinase)
- MMP7 (matrix metallopeptidase 7)
- NEAT1 (nuclear paraspeckle assembly transcript 1)
- NEFH (neurofilament heavy chain)
- NEFL (neurofilament light chain)
- NNT (nicotinamide nucleotide transhydrogenase)
- NPR3 (natriuretic peptide receptor 3)
- OSBPL9 (oxysterol binding protein like 9)
- PCSK6 (proprotein convertase subtilisin/kexin type 6)
- PKIA (cAMP-dependent protein kinase inhibitor alpha)
- PREPL (prolyl endopeptidase like)
- PSPH (phosphoserine phosphatase)
- PVALB (parvalbumin)
- PXDN (peroxidasin)
- QPRT (quinolinate phosphoribosyltransferase)
- RBP1 (retinol binding protein 1)
- RGS4 (regulator of G protein signaling 4)
- RTL8C (retrotransposon Gag like 8C)
- SCG5 (secretogranin V)
- SDC2 (syndecan 2)
- SEPTIN10 (septin 10)
- SERPINA3 (serpin family A member 3)
- SERPINE2 (serpin family E member 2)
- SIDT2 (SID1 transmembrane family member 2)
- SLC1A1 (solute carrier family 1 member 1)
- SMARCA1 (SNF2 related chromatin remodeling ATPase 1)
- SNAP25 (synaptosome associated protein 25)
- SORD (sorbitol dehydrogenase)
- STT3A (STT3 oligosaccharyltransferase complex catalytic subunit A)
- STXBP2 (syntaxin binding protein 2)
- TCF4 (transcription factor 4)
- TMEM45A (transmembrane protein 45A)
- TMEM47 (transmembrane protein 47)
- TNNC1 (troponin C1, slow skeletal and cardiac type)
- TPM1 (tropomyosin 1)
- TSPAN13 (tetraspanin 13)
- TSPAN8 (tetraspanin 8)

Down-regulated or lower (164):
ZNF217 FOSL1 PIK3R1 SPRY2 AKR1C1 CCN2 PPP1R15A PTX3 RYBP DOCK4 MTF2 AHR FRMD4B MAFF MUC2 ZFP36L2 CCN1 JUNB RBM15 TSC22D2 VEGFA B4GALT5 SMAD7 INAVA ADRB2
CAMK2N1 KRT15 ZCCHC2 YTHDF1 ADM UGCG CDC42EP4 SOCS1 SMAD1 HOXA5 CA12 ZFP36 PELO CEBPG JMJD6 RNF111 RIN2 RGS2 SCAF8 SATB2 FN1 KIN MYC GEM NXT1
JUND NT5E GADD45B TICAM1 FZD7 KLF2 TOB2 IER3 DDX28 NGDN TGFBR3 CDKN1B DUSP4 NR4A2 CITED2 PHLDA1 ID1 SINHCAF LDLR HNRNPA1 JUN CEBPD CDKN2AIP RHOB TGIF1
SGK1 LRIG1 CHERP DDIT3 WIPF2 CCNF KLF10 MAPKAPK5 MAD2L1BP ZCCHC8 ARID4B HES1 DDIT4 BRD1 GCH1 BAG5 CXCL14 NFKBIA NET1 HMGB2 RNF139 POLR1C TFAP2A DENND1B KLF9
MID1IP1 UPP1 KLF4 TSKU SERTAD2 BTG1 WEE1 TP53BP2 NRIP1 DNAJB1 NFIL3 TNFAIP3 TIPARP USP6NL RAP2B SERTAD3 SLC20A1 SOX9 HBEGF EPHA2 BHLHE40 GDF15 PTPRO PER2 ING3
ZFP36L1 HSPA6 PDGFA SIK1 CYP1B1 PTGER4 APOLD1 KLF6 RNF19B ATF3 DUSP6 CXCL8 CEBPB DDX3Y MCL1 SPRY1 GADD45A DCLRE1C FKBP5 IER5 SNAI2 PHLDA2 MARCKS CHD1 AREG
ETS2 CDC25A S100A8 RGS1 CDCA4 EIF5 CELF2 FJX1 DYRK2 DUSP5 MED17 IER2 SERPINB2 RPP38

Set: LJP006 MCF10A 3H-BMS-387032-3.33
